# CPC009 MCF7 24H-mafenide hydrochloride-10.0

Organism: Homo sapiens
Source: Enrichr library LINCS L1000 Chem Pert
Set type: genes differentially expressed after treatment with a drug or compound
Resource: https://clue.io/

Up-regulated or higher (66):
ADA, ADARB1, ADCK2, ALG12, AP1S1, AP3S2, APEH, ARHGAP19, ARHGAP35, ARHGEF10, ATP6V1E1, ATXN1, BIRC5, C2CD2L, C5, CDH3, CETN3, CPD, CYP1A2, DTNA, EIF4E, ENDOU, EPB41L1, FBXW10B, FGA,
FOXF1, HAVCR1, HHLA1, ISYNA1, KCNF1, KCNJ9, KCTD14, KHDRBS2, KIR2DS5, KLK10, LOC100499177, MBNL1, MEAK7, MLNR, MTERF4, NCKAP1, NEMP1, NOL7, NPHP1, NPHP4, NPR2, NR4A1, NTS, NUCB1, OLFML2B,
OTOF, PIN1P1, POU3F2, PRMT2, PRPF18, PTMA, RABGAP1, RBMS1, SIGLEC8, SPICE1, SRC, SRCAP, TDRD3, WASHC3, WFDC8, XRCC4

Down-regulated or lower (125):
- ABCC6 (ATP binding cassette subfamily C member 6)
- ABCG1 (ATP binding cassette subfamily G member 1)
- ABI2 (abl interactor 2)
- ACAT2 (acetyl-CoA acetyltransferase 2)
- ACO2 (aconitase 2)
- ADCY9 (adenylate cyclase 9)
- ADRB2 (adrenoceptor beta 2)
- AGL (amylo-alpha-1,6-glucosidase and 4-alpha-glucanotransferase)
- ALDH3B1 (aldehyde dehydrogenase 3 family member B1)
- ALOXE3 (arachidonate epidermal lipoxygenase 3)
- ANG (angiogenin)
- ARFGEF1 (ARF guanine nucleotide exchange factor 1)
- ARHGAP35 (Rho GTPase activating protein 35)
- ASPM (assembly factor for spindle microtubules)
- ATG9A (autophagy related 9A)
- AZI2 (5-azacytidine induced 2)
- BABAM2 (BRISC and BRCA1 A complex member 2)
- BACE2 (beta-secretase 2)
- BLVRA (biliverdin reductase A)
- BMAL1 (basic helix-loop-helix ARNT like 1)
- BMP7 (bone morphogenetic protein 7)
- BSPRY (B-box and SPRY domain containing)
- C6orf47 (chromosome 6 open reading frame 47)
- CACNB1 (calcium voltage-gated channel auxiliary subunit beta 1)
- CALCRL (calcitonin receptor like receptor)
- CAMK2A (calcium/calmodulin dependent protein kinase II alpha)
- CASP3 (caspase 3)
- CCHCR1 (coiled-coil alpha-helical rod protein 1)
- CCNL1 (cyclin L1)
- CCT8 (chaperonin containing TCP1 subunit 8)
- CD207 (CD207 molecule)
- CEACAM1 (CEA cell adhesion molecule 1)
- CEBPE (CCAAT enhancer binding protein epsilon)
- CEP83 (centrosomal protein 83)
- CIRBP (cold inducible RNA binding protein)
- CLCN7 (Cl-/H+ antiporter 7)
- CLIC4 (CLIC family member 4)
- COASY (Coenzyme A synthase)
- COPS8 (COP9 signalosome subunit 8)
- CPNE3 (copine 3)
- CREB3L1 (cAMP responsive element binding protein 3 like 1)
- CREBBP (CREB binding lysine acetyltransferase)
- CREBZF (CREB/ATF bZIP transcription factor)
- CSGALNACT2 (chondroitin sulfate N-acetylgalactosaminyltransferase 2)
- CSTF1 (cleavage stimulation factor subunit 1)
- CTNNA1 (catenin alpha 1)
- CYB561 (cytochrome b561)
- CYB5B (cytochrome b5 type B)
- CYP1A1 (cytochrome P450 family 1 subfamily A member 1)
- CYP4A11 (cytochrome P450 family 4 subfamily A member 11)
- DCPS (decapping enzyme, scavenger)
- DDX19A (DEAD-box helicase 19A)
- DDX27 (DEAD-box helicase 27)
- DEDD (death effector domain containing)
- DLEC1 (DLEC1 cilia and flagella associated protein)
- DNAJC2 (DnaJ heat shock protein family (Hsp40) member C2)
- DOCK6 (dedicator of cytokinesis 6)
- DR1 (down-regulator of transcription 1)
- DUSP4 (dual specificity phosphatase 4)
- EBP (EBP cholestenol delta-isomerase)
- EEF1D (eukaryotic translation elongation factor 1 delta)
- EIF5A2 (eukaryotic translation initiation factor 5A2)
- ELAVL1 (ELAV like RNA binding protein 1)
- EN1 (engrailed homeobox 1)
- EPB41L1 (erythrocyte membrane protein band 4.1 like 1)
- ERAP1 (endoplasmic reticulum aminopeptidase 1)
- ERCC6L (ERCC excision repair 6 like DNA helicase)
- ERCC8 (ERCC excision repair 8, CSA ubiquitin ligase complex subunit)
- ETF1 (eukaryotic translation termination factor 1)
- ETS2 (ETS proto-oncogene 2, transcription factor)
- EXOC6B (exocyst complex component 6B)
- EXT2 (exostosin glycosyltransferase 2)
- EZH1 (enhancer of zeste 1 polycomb repressive complex 2 subunit)
- FAM163A (family with sequence similarity 163 member A)
- FASTKD2 (FASTK mitochondrial RNA regulator 2)
- FBXL15 (F-box and leucine rich repeat protein 15)
- FKBP1A (FKBP prolyl isomerase 1A)
- FMO2 (flavin containing dimethylaniline monoxygenase 2)
- FN1 (fibronectin 1)
- FRZB (frizzled related protein)
- GATA4 (GATA binding protein 4)
- GRAMD1C (GRAM domain containing 1C)
- H1-6 (H1.6 linker histone, cluster member)
- H3-3B (H3.3 histone B)
- HADH (hydroxyacyl-CoA dehydrogenase)
- HADHB (hydroxyacyl-CoA dehydrogenase trifunctional multienzyme complex subunit beta)
- HFE (homeostatic iron regulator)
- HLF (HLF transcription factor, PAR bZIP family member)
- HLTF (helicase like transcription factor)
- HMGCR (3-hydroxy-3-methylglutaryl-CoA reductase)
- HMGCS1 (3-hydroxy-3-methylglutaryl-CoA synthase 1)
- IFT81 (intraflagellar transport 81)
- INPP1 (inositol polyphosphate-1-phosphatase)
- KHDC4 (KH domain containing 4, pre-mRNA splicing factor)
- LIN7A (lin-7 cell polarity scaffold A)
- LINC00588 (long independently transcribed non-coding RNA 588)
- LSR (lipolysis stimulated lipoprotein receptor)
- MAP2K7 (mitogen-activated protein kinase kinase 7)
- MNAT1 (MNAT1 component of CDK activating kinase)
- MRPS16 (mitochondrial ribosomal protein S16)
- MTCL1 (microtubule crosslinking factor 1)
- NFE2L2 (NFE2 like bZIP transcription factor 2)
- NUP93 (nucleoporin 93)
- OR10J1 (olfactory receptor family 10 subfamily J member 1)
- OXA1L (OXA1L mitochondrial inner membrane insertase)
- PGAP4 (post-GPI attachment to proteins GalNAc transferase 4)
- PGRMC1 (progesterone receptor membrane component 1)
- PIN1 (peptidylprolyl cis/trans isomerase, NIMA-interacting 1)
- PSME2 (proteasome activator subunit 2)
- PYGL (glycogen phosphorylase L)
- RBM15B (RNA binding motif protein 15B)
- RETREG2 (reticulophagy regulator family member 2)
- RXYLT1 (ribitol xylosyltransferase 1)
- SKIC2 (SKI2 subunit of superkiller complex)
- SUGCT (succinyl-CoA:glutarate-CoA transferase)
- TFDP1 (transcription factor Dp-1)
- TICAM1 (TIR domain containing adaptor molecule 1)
- TMEM109 (transmembrane protein 109)
- TNFRSF21 (TNF receptor superfamily member 21)
- TPD52L2 (TPD52 like 2)
- TRIM13 (tripartite motif containing 13)
- UBE2L6 (ubiquitin conjugating enzyme E2 L6)
- WASHC4 (WASH complex subunit 4)
- WIPF2 (WAS/WASL interacting protein family member 2)
- ZNF586 (zinc finger protein 586)
